# TICAM1

Organism: Homo sapiens
Source: Harmonizome dataset LINCS L1000 CMAP CRISPR Knockout Consensus Signatures
Set type: gene perturbation
Association: gene-gene associations by differential expression of gene A following perturbation of gene B
Measurement: gene expression by L1000 assay

toll-like receptor adaptor molecule 1. This gene encodes an adaptor protein containing a Toll/interleukin-1 receptor (TIR) homology domain, which is an intracellular signaling domain that mediates protein-protein interactions between the Toll-like receptors (TLRs) and signal-transduction components. This protein is involved in native immunity against invading pathogens. It specifically interacts with toll-like receptor 3, but not with other TLRs, and this association mediates dsRNA induction of interferon-beta through activation of nuclear factor kappa-B, during an antiviral immune response. [provided by RefSeq, Jan 2012] (NCBI Entrez Gene Database, 148022)

Increased expression (250):
SLC27A3 MBOAT7 CDH2 ZBTB18 XIC TCF4 TMX4 TMSB15A DACH1 PRDX2 TMT1A WFDC2 ASRGL1 GULP1 LSM5 PLAT BASP1 SERPINE2 SFRP1 ADAM10 CEP170 DCXR GGH HMGB3 ABCB6
PKM ZDHHC6 EMX2 FASN MICU2 EREG CDKN2C DCK ELK3 TSPAN6 KIF14 NETO2 TKTL1 FZD2 ANPEP COL14A1 CD9 WNT5A MDK G6PD HMGB1 MAP2K6 IGFBP4 ID2 LMO2
CYP2B6 DIO2 VEZF1 PAX5 ELOVL2 USP1 FBLN1 CTBP2 CRYBG1 PRKAR2B DES BCHE BMPR1A CD320 TCFL5 RAMP1 DCPH1 CRIP2 TMEM109 HLA-DPA1 LPXN POLE2 CYTL1 TCL1A PGD
EDRF1 FBN2 TUBA1A SMC1A MFAP4 ARHGEF40 CALR CCP110 SORL1 CXCL14 PRKCB FADS1 PIK3CD NBL1 LRRC17 SRSF1 PHC1 BARD1 BANK1 SELENBP1 BIRC5 HDGFL3 CRLF1 PLCB3 CENPX
S100A4 LBR CCL20 ECT2 AKR7A2 GLIPR1 GAS1 FAM111A PHTF2 DPY19L1 RARRES2 AUTS2 GREM1 TFPI2 SLC43A3 HMGN3 NOTCH2 CTSH GGCT IGF2BP3 CDC42EP4 GATM LUC7L3 SUV39H1 SEPTIN7
RPS6KA1 MALT1 B4GALT5 GET1 S100A2 CYFIP2 SEPHS1 SACS NFATC4 GSTP1 C1QTNF3 EFNA4 ARID1A RMI1 HDAC2 TNS1 TOB1 CCNF FKBP14 TBCD MFAP2 NMU TFF3 MICAL1 CES1
LIN28A SORBS2 HLA-DRB1 THBS4 KANK2 IPO9 PGC UBE2E3 SLC47A1 SERPINF1 CXCL6 CXCL1 LRRC40 GARS1 TMEM243 FBXO5 VCAN SHMT1 SLC37A4 TIAM1 SLC2A4RG MYCBP2 HOXC6 NSMAF GTSE1
NSL1 GSTA1 CKAP2 CLEC11A GINS1 STEAP1 TACC3 FXYD1 TMEM158 RAD51AP1 PDGFRL SEPTIN6 TRMT5 CRYM LY86 DBF4 PDIA4 NIPSNAP2 DNMT3B NUDT11 MSRB2 HMGN5 SNRNP25 EPHX1 MAGED1
TDP1 SALL1 ANXA5 SEMA3A FAAH UBR7 NREP OGDH SLC75A1 ALDH3A2 AGPAT5 STMN1 SPC25 OCRL L1TD1 JPT1 ZNF22 BSCL2 ESR1 BTK CHSY1 IDE CD74 PDLIM4 CTSC
DIAPH2 TOM1L1 PSME1 NANOG DPYSL2 LGALS1 SKP2 CDK1 MAOA H2AZ1 HYOU1 MECOM PTPRD LAMP5 MS4A1 TM7SF2 ACKR1 MUC4 LPCAT1 NDN PPP2R3C OIP5 CENPF EFNB2 VAV3

Decreased expression (250):
BAMBI ATF3 ADM CCN2 TIMM9 CASP10 DSP DEPP1 LXN RGCC DKK1 HEY1 VSIG4 ASS1 KRT14 RPS4Y1 C1QA CRYAB ANXA4 GATA6 PCSK1 TM4SF1 MT1X RBM34 CAST
AMIGO2 HSPA1A C1QB ZFP36 SNAI2 MYOF KRT81 S100A8 EPB41L4B TRIM29 ANXA1 TIMM22 AKR1B10 VAMP8 GJA1 EGR1 SAMD4A SERPINB5 CYP26B1 PSAP CD14 GIMAP6 NRCAM CXCL11 PAPSS2
S100A9 TM4SF4 H2AC6 MAP7 GPRC5B OPTN TPD52 ASNS HSD17B2 MICAL2 RELB WARS1 EIF1AY AOC1 SPR MARCO DIPK1A SARS1 PLA2G4C BAG3 ABCG1 MFAP3L HSPA8 MS4A4A SCRG1
OLFML2A TNFRSF21 CA2 EDN1 KDM3A SULT1C2 EXT1 RND3 ID3 RHOB FNDC3B SPRED2 NTRK2 ITGB4 GAPDH BEX3 GBP1 FNTA RIOK3 GCNT3 CXCL10 CD163 TUFT1 SAT1 TFF2
EIF5A AZGP1 SLC39A14 COL4A1 GABRP A2M KRT23 NRN1 KLK5 NUPR1 S100P NDRG1 NOTCH1 ARMCX3 BMP2 NXN GSDMB P2RX4 GAS2 CHAC1 CYBA CTSD CDH17 COX7A1 ABLIM1
DNAJC6 CRK TIMP3 ARHGEF3 GSTZ1 PXDC1 FXYD3 H2BC5 TXNIP KLK10 MZB1 FCGBP CX3CR1 CCNA2 FOXC1 PTP4A3 FBXL12 PABPC4 OLFML2B VNN1 KRT16 MAP1LC3B EFHD1 PSMF1 ANGPTL2
EGR2 HNMT GADD45A TOMM20 KRT6A OAT AMOTL2 FILIP1L GPX3 ALDH5A1 PPA1 MAN2A1 MORC4 SOX10 EPS8L2 ERAP1 ZMAT3 ABCG2 ADAMDEC1 LPIN1 HSPB1 TRIM16 DDIT3 RSL1D1 RTCA
CTSS ANXA10 GABARAPL1 FHL2 CXCL5 CHGB ADA FOSB MIA NEAT1 PERP CAMK2N1 UBE3C PLCL1 KLF2 SLC2A10 PELI1 KLF9 POLDIP2 MT1F AVPI1 SLC7A7 RGS2 LEF1 ATF4
RAI14 CTSE ATP9A LRRC1 RNF103 LRPPRC COL11A1 SOX9 RARRES1 TFF1 LAMP3 DNAJA3 PNMA8A MMP9 FUT1 INSR CHMP3 LAX1 NT5E ARL14 PTPRN2 TMEM140 LITAF TGFB1 CDV3
HPRT1 TESC RGS3 COL2A1 RAP1B CSF1 AKAP8 TM9SF3 MT2A TIPARP TRPS1 PPIB OXTR JUNB C3AR1 COL4A2 IL18 MBOAT2 NUDT4 GPR137B PIM1 PDGFC UST KLF6 NTS

Link: https://ncbi.nlm.nih.gov/gene/148022
